Retinoic acid_RKO
Homo sapiens, Harmonizome dataset Tahoe Therapeutics Tahoe 100M Perturbation Atlas

Retinoic acid perturbation in RKO cell line (Tahoe Therapeutics)

Set type: drug perturbation
Association: gene-drug perturbation associations by differential expression of gene following drug perturbation
Measurement: gene expression by RNA-seq

Increased expression (100):
FLNB, IMMP2L, PHC2, ARHGAP22, SGMS2, ANK2, RAD51B, FHIT, MAPKAP1, NAV2, PHLDA1, FRMD6, AKAP12, PBX3, ZEB1, GFPT2, CDC27, GBE1, NAV3, UAP1, CD68, MCL1, AGO2, ENTPD7, DGKI,
EIF2AK2, CORO1C, ASPH, HIVEP2, LRMDA, BNC2, EXT1, HSP90AB1, LRBA, ELL2, AGAP1, MMAB, IQCJ-SCHIP1, JMJD1C, HMGA2, HSPD1, EFL1, EFNB2, ZNF438, ZBTB38, EXOC4, MYC, UPP1, GALNT18, NSMCE2,
PPP1R15A, PTPN1, MACF1, WDR43, NRIP1, EIF4G1, PPP1R9A, STAT1, PNPT1, MYCBP2, EEF1A1, DIAPH2, TSC22D2, ITPR1, ASAP1, FOSL1, RPL3, MYH9, PKM, ABTB3, TMEM156, GATAD2A, CEP250, RCOR1, CENPF,
ZZZ3, CALB2, LAMC1, SUPT3H, DHX9, VPS13B, NEMP2, MX1, ADTRP, RGS4, TBC1D5, RRM2, KLF12, PRKDC, SHC1, FAM120A, TCF12, CMSS1, RASA2, SMARCC1, KRIT1, TBL1XR1, GTPBP4, RABGAP1L, CPQ

Decreased expression (100):
HSPA5 MT2A ACTG1 RPS27A RPS6 TMSB10 RPL12 TPT1 HSP90B1 RPL23 RPL7A UBC RPLP1 RPL26 RPS8 PABPC1 RPL37A NAP1L1 RAD21 RPL8 RPS19 EIF1 RPL35A RPS21 RPL34
GAPDH PTMA RPS24 RPL30 RPLP2 RPL32 RPL9 JUN MYL12A RPL31 RPL7 HDAC9 RPS3 GNAS KDM3A ARL6IP1 RBM25 RPS12 NIPBL RPL11 SSR3 RPS13 RPL19 RPL36 TEAD1
RPS25 RPL36A RPS16 OGA LOC112694756 GARS1 ZFAND3 RBM39 LAMB3 RPL5 RPS4X PNISR RRBP1 CALU CANX RPL35 EEF2 AHNAK ARPC2 STAU1 RPS29 PHIP PRRC2C WSB1 UQCRB
TOP1 RPL18 MDM2 RPL28 RPS27 NABP1 RPS5 USP34 S100A9 TEX10 TM9SF3 RPS15 RPS11 CELF1 FTL TPM4 DDX5 RPS20 B2M EIF2S2 EIF4A1 CAP1 HLA-C EEF1D RPL38
